Set: CDK9 knockdown human GSE21751 sample 1900
Species: Homo sapiens
Database: Enrichr library Gene Perturbations from GEO
Study: GSE21751
Set type: genes differentially expressed after knockdown, knockout, mutation or overexpression of the named gene
Resource: http://www.ncbi.nlm.nih.gov/geo/

Up-regulated or higher (313):
TLR6, LBH, VLDLR, MT1DP, ARHGAP18, FRMD4A, ARHGEF28, RFFL, TAGLN, ALDH2, CALB2, ARL6IP6, TJP2, ANTXR2, TDRD7, ZBED8, DPY19L3, GBA1LP, FAABTP, NEGR1, PIP4P2, CHORDC1, GLP2R, SPANXB1, C14orf39,
PAPPA-AS1, MT1JP, ITGB8, TXLNB, HSPB8, GSAP, CAV1, SPX, CCL2, MAP1A, MAMDC2, IFIT2, CFAP300, TMEM71, NXPH2, SLC29A2, NIT2, STAMBPL1, PDK4, SLC31A1, LIN7C, ARL5B, LOC339803, CXCL8, MFAP3,
ACTBL2, DGKE, BMP6, SHOC1, FMO4, SLC16A12, CHRNB1, BMAL2, MT1E, AKR1C2, SULT1A2, SLC26A2, MYL1, SERPINB5, SAR1B, APOL1, CRYAB, ADRA1B, TMT1A, AIF1L, PURB, TMEM255A, PKD2, ZNF367, PLSCR4,
KLHDC1, VSTM1, DNM3, SBSPON, VXN, ANXA8, PAIP2B, TMEM38B, ADAMTS3, KIAA0040, KLHL28, RUMY1, OSTM1, EPDR1, CCL20, TMED10, MT2A, TMED4, PI4K2B, NCF2, HMMR, MTMR6, KLRC4-KLRK1, PRKACB, TRIM16,
SPANXD, CYBRD1, HSDL2, RPGRIP1L, ALDH1L2, ARHGAP24, FLJ16171, TMEM64, PLAU, KLRA1P, P4HTM, SIAE, BMP5, TMEM254, F2R, MAOA, EIF4EBP2, FBXO4, TRHDE-AS1, PIR, ZNF33B, LACTB2, LRP8, GPX3, PLEKHA7,
SPP1, CCN2, PRIMPOL, CHST4, BMP2K, ASPH, PCGF5, TXNIP, CD274, SEC23A, CTH, MDFI, FST, PRLR, PSG5, BLVRB, KRTAP20-4, EGF, ACTC1, GNG11, H2BC12, BRI3BP, VWA8, SCCPDH, NIPAL1,
PSG7, RFC4, ADGRG6, NPPB, CD46, ARHGAP19, SLC7A11, RNF146, RWDD2B, NUP210, ZNF595, MLLT11, GPR19, MAL2, LINC01270, TMEM116, ARHGDIB, PTGR3, PSG3, PIGS, GPR45, MYH15, VGLL3, MTARC1, KICS2,
HIPK3, MAPK9, KIAA0825, SCEL, ACSL5, LINC00467, RND3, PAAF1, SHMT2, GSTM4, KCTD20, PSG4, SCML2, ZNF487, LRRC4C, PELI2, EDN1, KLHL29, DPY19L2P1, LEPROT, SLC10A7, PLS3, PDGFC, CLTRN, TNFAIP1,
PINK1, CRIM1, SPART, TMED5, TEX36, ITGA6, MATN2, CFAP68, SLC7A2, ADAM9, LOC645195, DYSF, TINAGL1, FBXO8, NFE2L2, IDH1, CENPV, TUBA4A, CYP4F11, RMND5A, L3HYPDH, TDO2, CAV2, STK31, DCHS2,
CYP2U1, NETO1, LCP1, FRRS1, NSUN7, LAMB3, METAP1D, GPR85, EPB41L4B, RECK, ADAMTS1, SEL1L3, DIS3L, ANO2, DPYSL2, LOC645261, TTLL7, LOC284581, SLC49A4, HTR2A, ADHFE1, MOCOS, CISD1, CYP24A1, RNASE1,
SLC25A13, DAW1, CHIC1, SCML1, PLEK2, LRRN4, HECW1, DICER1, ENPP5, CLGN, PLGRKT, TM4SF19, UCA1, CMTM4, CASP7, METAP1, ADAM12, TUBGCP5, NRG4, SLC43A3, SH3D19, IFIT3, ADAMTS12, INPP5B, ANKRD46,
HTATIP2, ANXA3, CLIC5, ITGB3, SLC22A5, LARGE2, GNAQ, FYCO1, TEX12, WDR31, TMEM97, CLEC2D, PRRG4, SH3BGRL2, SLC1A4, MT1G, TRIM16L, AREG, DPY19L1, GNPNAT1, CDC6, GPD2, CNPY4, MSN, CTSO,
AIFM2, IFI44, MAP2, NFIB, CLCN4, TSEN15, HACD1, AMIGO2, NEMP2, LOC100506990, GK, PHF11, STAC

Down-regulated or lower (287):
A2M, ADAM22, ADAMTS5, ADCY10P1, ADCYAP1, ADGRL3, AHNAK2, AHR, ALG6, AMPH, ANKRD27, ARAP2, ARHGAP12, ARHGAP28, ARHGEF26, ARSI, ATP8A2, BABAM2, BAMBI, BDKRB1, BMP4, C20orf96, C21orf91, C3AR1, CA11,
CADM4, CAMK2D, CBLB, CCN3, CDH11, CDH12, CDK9, CFH, CFI, CILK1, COL1A1, COL3A1, COL5A2, COL6A3, COMMD1, CPE, CPM, CPSF4, CPSF7, CRISPLD1, CSRNP2, CXCL14, DACT1, DBP, DCBLD1,
DCBLD2, DENND2C, DEPTOR, DHRS2, DKK2, DNAJC28, DOCK4, DOK5, DSEL, DTWD2, DUSP3, EGFR, EGR1, EHBP1, ELF1, ELFN1, ELL2, ENPP1, ENPP2, EPHA5, EPYC, EXOC6B, FAM95B1, FAP, FBXO32,
FN1, FOLH1, FOLH1B, FOS, FOSB, FOSL2, FRMD8, GABRG2, GALNT13, GAP43, GASK1B, GJA1, GLE1, GLI3, GLUL, GM2A, GNL3L, GPAT3, GPNMB, GSN, HAPLN3, HAS2, HMCN1, HMOX1, ID2,
IL1R1, IL7R, INS-IGF2, JUN, KCNA1, KCNMB4, KDM5B, KDM7A, KHDRBS3, KIF13A, KITLG, KLHL4, KLK6, L3MBTL3, LDB2, LFNG, LGR4, LHX9, LINC00470, LINC01963, LMO7, LNX2, LRP1, LRRN1, LSM2,
LTBP1, LTN1, MACROH2A2, MAGED1, MAML2, MAOB, MAP3K13, MAPK3, MEF2C, MFAP2, MFAP5, MFGE8, MICA, MIR21, MMP12, MMP2, MMP3, MSX2, MTMR9, MYOF, NABP2, NACC2, NAV3, NCAM2, NCS1,
NME4, NR1D1, NR3C2, NRP1, NXN, OGFRL1, OLR1, OR4N4, P4HB, PARM1, PCDH18, PCDHB10, PCDHB11, PCDHB12, PCDHB13, PCDHB16, PCDHB17P, PCDHB18P, PCDHB2, PCDHB3, PCDHB5, PCDHB8, PDE5A, PDE6D, PDK2,
PGM2L1, PHF20, PHLDA1, PLA2G4A, PLA2G7, PLAGL2, PLEKHG1, PLEKHM1, PLIN3, PLXDC2, POLB, POLR2A, PPIL3, PPP2R1A, PRAG1, PRICKLE1, PRICKLE2, PRKAG2, PRKCA, PRKG1, PRR16, PSTPIP2, PTGER2, PTGFR, PTGIS,
PTGS2, PTN, QSOX2, QTMAN, RAB27B, RAB30, RAB35, RALGDS, RAPH1, RCAN2, RDH10, RGS2, RIDA, RIMS1, RIPOR2, RNF19B, RNF43, RORB, RSPO3, RTN4, RUNX2, SAT1, SELENOP, SEMA3A, SEMA3D,
SERPINE1, SERTAD3, SETD3, SFRP1, SGK1, SH3GL2, SH3PXD2B, SLAMF7, SLC16A14, SLC16A2, SLC29A4, SLC40A1, SLC6A16, SLC8A2, SLIT2, SLN, SNORA20, SNORD116-6, SNORD14E, SOCS2, SOX4, SOX5, SPAG17, SPOCK1, SRGAP1,
STYXL1, SURF4, TBC1D13, TCF7L2, TEAD2, TENT5C, TET3, TLCD3A, TMC7, TMEM150A, TMEM229B, TMEM52B, TMTC2, TNFRSF21, TOX, TP53I3, TPM2, TRIB2, TSHZ2, TSPAN13, TUBA1A, UNC5B, URM1, USP28, VEGFC,
VKORC1, WBP1L, ZBTB35, ZC3H7B, ZDHHC5, ZFAND3, ZFP36, ZMYND11, ZNF286A, ZNF473, ZNF626, ZNF737
